BD-85-OV63_1uM
Homo sapiens, Harmonizome dataset NIBR DRUG-seq U2OS MoA Box Gene Expression Profiles

Dose=1uM, Laropiprant, Prostanoid DP (DP1) Antagonists targeting PTGDR (Novartis, 9867642)

Link: https://pubchem.ncbi.nlm.nih.gov/compound/9867642
Set type: drug perturbation
Association: gene-drug perturbation associations by differential expression of gene following drug perturbation
Measurement: gene expression by RNA-seq

Increased expression (20):
RPL31, PPDPF, RPLP1, HSPB1, RHOG, PGP, PHPT1, SERP1, EIF3C, EIF5AL1, RPL35A, SNRPB, AK5, NSMCE1, COX8A, RPL18A, SRMS, YIF1B, MTA3, LAS1L

Decreased expression (9):
- ATP6V0E1 (ATPase H+ transporting V0 subunit e1)
- ERN1 (endoplasmic reticulum to nucleus signaling 1)
- INPP5F (inositol polyphosphate-5-phosphatase F)
- FAM185A (family with sequence similarity 185 member A)
- ELOVL5 (ELOVL fatty acid elongase 5)
- CLDN12 (claudin 12)
- RPS12 (ribosomal protein S12)
- ERRFI1 (ERBB receptor feedback inhibitor 1)
- RNMT (RNA guanine-7 methyltransferase)
